Organism: Homo sapiens
Source: Enrichr library Microbe Perturbations from GEO
Set type: genes differentially expressed after infection
Resource: http://www.ncbi.nlm.nih.gov/geo/

Up-regulated or higher (317):
ABLIM2, ADAMTS14, ADAMTS7, ADCY10P1, ADH1B, AJM1, AKR7L, AMN, ANKRD20A1, ARSI, ART1, ARX, AXL, BACH2, BHLHA9, BSX, C1QTNF3, C20orf173, C20orf181, C2CD4C, CALML3, CARMIL2, CASZ1, CATSPERH, CCDC197,
CCDC71, CCDC8, CCNO, CCR7, CD177, CD1B, CD3D, CD3E, CD69, CD79B, CELF3, CELP, CHRNB4, CLDN6, CLRN2, COL9A3, CPN1, CT47A5, CTRC, CTU1, CYP1A2, CYP26C1, CYP2B6, CYP2F1, CYP2W1,
CYP4F11, DBX1, DHODH, DIO3, DLGAP2, DRD1, DSCAML1, DTYMK, DUSP8, EHMT1, ELANE, ELFN1, ENPP2, ESPNP, FAM171A2, FAM215A, FAM241B, FEV, FEZF1, FGF18, FGFBP2, FLJ13224, FLJ22184, FLJ25715, FLJ38379,
FLJ46363, FLRT1, FOLH1, FOS, FOXD2, FOXH1, FOXR1, FZD1, GABRG1, GALNT16, GALR2, GALR3, GBX2, GCM2, GDF10, GFRA3, GHRHR, GJA4, GLI1, GPR171, GPR37L1, GPRC5A, GPRIN1, GRB7, GUCA2A,
GYPB, H1-7, HAS1, HBD, HCG27, HELT, HES4, HHIPL1, HOMER2, HOXA5, HOXB9, HOXC8, IFFO2, IFNL2, IFNL3, IGSF9B, IL1B, IYD, KCNK12, KIAA1656, KIF25, KIF25-AS1, KIF27, KIR2DL5B, KIR3DL2,
KIR3DS1, KLHL33, KRT16, KRT6B, KRT83, KRT85, KRTAP10-1, KRTAP10-4, KRTAP10-7, KRTAP10-9, KRTAP9-1, LCE3D, LHB, LHX6, LINC00052, LINC00158, LINC00839, LINGO3, LKAAEAR1, LOC100130285, LOC100134822, LOC100288869, LOC100506242, LOC100996333, LOC100996634,
LOC400707, LOC440461, LOC441233, LOC51145, LOC728690, LOC84843, LRFN2, LRRC4, LY86-AS1, LYZL1, MAB21L2, MAGEB3, MAPK15, MATN4, MEFV, MEGF6, MGAT3, MGC10814, MIR134, MIR339, MMP21, MOS, MROH6, MSL3, MXRA8,
MYOG, NALF2, NANOS2, NATD1, NEIL1, NEU2, NIBAN3, NKG7, NKX2-4, NOX4, NPPC, NTSR1, NXPH4, OR10D1P, OR10S1, OR13J1, OR2B11, OR5C1, OR5E1P, OR6B2, ORM1, OSR1, PACSIN1, PCDHB8, PDGFRB,
PDZD4, PDZK1IP1, PKP3, PLCH2, PODNL1, POM121L4P, POM121L9P, POU3F1, POU5F1P4, PP13004, PPP1R35, PPY, PRAMEF6, PRAP1, PRDM6, PRR22, PRR23A, PRSS12, PRSS33, PRSS40A, PRSS50, PRSS58, PYY2, RAET1L, RASD1,
RGS6, RNF112, RNU12, RPL19, RPPH1, RRM2, S1PR1, SBK2, SCGB1A1, SCN4A, SELENOM, SEPTIN5, SH2D7, SHANK2-AS3, SHROOM4, SIK1, SKOR2, SLC22A31, SLC25A15, SLC25A5-AS1, SLC29A4, SLC30A10, SLC4A3, SNORA10, SNORA5C,
SNORA62, SNORA80A, SNORA80B, SNORD21, SNORD44, SNORD83B, SP7, SPACA5B, SPDYE7P, SPECC1L-ADORA2A, SPNS3, SPPL2C, SPRR3, SRMS, SRP19, SSTR4, STMN4, SYNGR3, TAC4, TAL1, TAS1R1, TAS2R1, TBC1D3P5, TCEANC, TEDC1,
TERT, TF, TFAP2E, TFR2, THBS1, TIGD5, TLR9, TLX2, TMEM105, TMEM132C, TMEM132E, TMEM198, TMEM229B, TMEM25, TMEM72, TMEM82, TMIE, TMPRSS6, TNF, TNS4, TPSD1, TRIL, TUBB7P, TXNDC2, TYW1B,
URAD, USH1G, WFDC5, WNT1, WNT10B, WNT3, WNT7B, XAGE-4, XCL1, ZIC2, ZNF133, ZNF497, ZNF503-AS2, ZNF516-DT, ZNF747, ZNRF2P1, ZXDA

Down-regulated or lower (282):
ADI1, AFG2B, AGBL2, AGPAT4-IT1, AKR1C2, AMZ2P1, ANKRD20A3P, ANKRD20A8P, ANKRD37, ANXA3, AP4S1, APOO, ARHGAP11A, ARPC4-TTLL3, ATP1B3, AVPR1B, B3GALT1, B4GALT6, BBS12, BTBD8, C18ORF21, C1GALT1C1, C5orf34, C6orf163, CA5BP1,
CARD16, CCDC137, CCDC146, CCDC167, CCDC59, CCDC66, CCL2, CCL8, CCNB1, CCNB1IP1, CDC6, CDKL5, CDRT4, CEACAM8, CENPW, CEP162, CEP89, CHORDC1, CKS2, CLEC5A, CLIC2, CMAHP, COPS8, COX7B, CT55,
CXCL10, CYP7B1, DBF4, DCLRE1A, DCLRE1C, DCTN6, DIPK1A, DLEU2, DLGAP5, DMBT1L1, DNA2, DNAJA1P5, DNAJC24, DNM3, DPCD, DUSP19, ELOVL7, ERV3-1, EVI2A, EXO5, EXOC6B, FAM171B, FAM177A1, FAM95B1, FAM95C,
FANCL, FGF13, FIGNL2, FLJ44896, FRG1, FSD1L, GCH1, GCNT2, GEMIN8, GFOD2, GGH, GMNN, GNG12, GOLGA6B, GOLGA6L10, GORAB, GPRASP2, GXYLT1, H1-5, H3C2, H3C8, H4C4, HCRTR1, HIBCH, HMGB2,
HNRNPA1, HSP90AA6P, ICA1, IDO2, IFT57, IFT70B, IFT74, ITGB3BP, KIAA0753, KIF21A, KIR2DS5, KPNA5, KRABD4, KRTAP10-5, LAIR2, LALBA, LCE2C, LGALS13, LGALS9, LIMCH1, LINC00654, LOC100129884, LOC100287896, LOC100506990, LOC1720,
LOC254028, LOC645188, LOC646358, LOC728323, LRRC3, LRRC46, LRRC63, LTF, LUZP4, LY96, LYAR, MANSC1, MAP1LC3B, MAPDA, MAPKAPK5-AS1, MCM8, METTL15, MIA2, MIR155HG, MIR34B, MIR517C, MMP12, MMP8, MOB4, MROH7,
MRPS18C, MTAP, MTERF1, MTX3, NAPB, NDUFAF6, NEFH, NEK11, NHLRC1, NIPAL1, NME7, NMRAL2P, NPFF, NRG4, OPN1SW, OR10X1, OR1F2P, OR2L8, OR2Y1, OR9A2, OTOA, PDK4, PIBF1, PIGF, PIGH,
PIH1D2, PIP5K1B, PLK4, PLOD2, PPP1R12B, PRDM9, PRKAR1B, PRKRIP1, PSORS1C3, PTPN22, RAB28, RAB6B, RAD51AP1, RASA4, RMND1, RNF185, RNU4-2, RNU5A-1, RPF2, RPL26, RUMY1, S100Z, SASS6, SCARNA9L, SCG3,
SCG5, SEC22A, SEPTIN7P9, SGCD, SGCG, SLC15A1, SLC22A4, SNORA3B, SNORA5A, SNORA73A, SNORA74A, SNORA7B, SNORA9, SNORD116-1, SNORD116-14, SNORD116-2, SNORD116-20, SNORD116-21, SNORD116-22, SNORD116-4, SNORD116-6, SNORD13P2, SNORD26, SNORD29, SNORD45B,
SNORD82, SNRPG, SPDYE3, STARD7-AS1, STK36, SUCNR1, TAFA1, TAS2R19, TBC1D19, TFCP2L1, TGFB2, TMEM14A, TMEM244, TMEM45A, TRMT13, TTC1, TXNDC16, UBQLN4, UTP14A, VCPKMT, VIT, WASHC3, WDPCP, WFDC9, YAE1,
ZBTB9, ZCCHC4, ZFP3, ZFP62, ZFP69B, ZNF137P, ZNF165, ZNF215, ZNF232, ZNF271P, ZNF35, ZNF382, ZNF415, ZNF43, ZNF492, ZNF493, ZNF502, ZNF518A, ZNF529, ZNF558, ZNF563, ZNF570, ZNF587B, ZNF654, ZNF674,
ZNF721, ZNF773, ZNF778, ZNF791, ZNF81, ZNF830, ZUP1

Gene list: H1N1 influenza virus_human_macrophage_GDS3595_microbe:90
Study: GDS3595
